Organism: Homo sapiens
Source: Enrichr library Old CMAP
Set type: genes differentially expressed after treatment with a drug or compound
Resource: http://www.broadinstitute.org/cmap/

Up-regulated or higher (100):
ABCB9, ACADS, ACSL5, ADAP2, AKR1B10, APC, ASTN2, ATP6V0A1, BLTP1, C8A, CCNO, CCT6B, CIDEC, CLCN4, CLTA, CPEB1, CRYBG2, DCTN1, DENND2A, DENND4A, DNPEP, DUSP8, DVL3, DZIP3, FASTKD2,
FBXO41, FGFR4, FLJ11292, FYB1, GAB1, GART, GK, GNG4, GRM8, H2BC17, H4C5, HDAC11, HDGFL3, HLA-DPA1, HOXC5, IFT122, KMT5A, KRT86, LIG3, LIMD2, LOC100287008, LOXL2, LRP3, MAP3K13, MAPK7,
MGAT2, NDP, NEK9, NOD1, NPFFR1, NR4A1, NR4A2, NRXN3, PAX2, PECAM1, PHF3, PLEKHB1, POMT2, PRKCA, PRRG2, PRSS12, PSG1, PSMD5, PVR, RARG, RPLP2, RRBP1, SARM1, SCAPER, SCN10A,
SETDB1, SKP2, SLC16A10, SLC37A4, SLC4A4, SLC6A8, SNAPC5, TBX6, TBXA2R, THEMIS2, THOC5, TJAP1, TRDMT1, TRO, TSSK2, TTLL1, VPS13D, XDH, YTHDC2, ZMIZ2, ZNF286A, ZNF428, ZNF675, ZNF76, ZNF783

Down-regulated or lower (100):
- STAR (steroidogenic acute regulatory protein)
- CEP85 (centrosomal protein 85)
- PLAC1 (placenta associated 1)
- HLX (H2.0 like homeobox)
- ZNF552 (zinc finger protein 552)
- LTBP2 (latent transforming growth factor beta binding protein 2)
- SLC29A3 (solute carrier family 29 member 3)
- FOXC1 (forkhead box C1)
- TGFBRAP1 (transforming growth factor beta receptor associated protein 1)
- NDUFA7 (NADH:ubiquinone oxidoreductase subunit A7)
- LOC100287025
- KIFC1 (kinesin family member C1)
- ULBP2 (UL16 binding protein 2)
- RAB8B (RAB8B, member RAS oncogene family)
- ATG16L1 (autophagy related 16 like 1)
- CLUHP3 (CLUH pseudogene 3)
- OPLAH (5-oxoprolinase, ATP-hydrolysing)
- INPP4B (inositol polyphosphate-4-phosphatase type II B)
- HCG4 (HLA complex group 4)
- CDIPT (CDP-diacylglycerol--inositol 3-phosphatidyltransferase)
- KLHDC4 (kelch domain containing 4)
- SAP30L-AS1 (SAP30L and GALNT10 antisense RNA 1)
- NPIPA1 (nuclear pore complex interacting protein family member A1)
- ZNF230 (zinc finger protein 230)
- MAP6D1 (MAP6 domain containing 1)
- CNNM4 (cyclin and CBS domain divalent metal cation transport mediator 4)
- RAB3IL1 (RAB3A interacting protein like 1)
- ARB2A (ARB2 cotranscriptional regulator A)
- CRYBG1 (crystallin beta-gamma domain containing 1)
- SH2D4A (SH2 domain containing 4A)
- ADRB2 (adrenoceptor beta 2)
- SFT2D2 (SFT2 domain containing 2)
- CHMP6 (charged multivesicular body protein 6)
- MUC3B (mucin 3B, cell surface associated)
- GMPPA (GDP-mannose pyrophosphorylase A)
- CYP17A1 (cytochrome P450 family 17 subfamily A member 1)
- HDAC5 (histone deacetylase 5)
- ZNF551 (zinc finger protein 551)
- DTWD1 (DTW motif tRNA-uridine aminocarboxypropyltransferase 1)
- MGRN1 (mahogunin ring finger 1)
- ZNF544 (zinc finger protein 544)
- SLC39A1 (solute carrier family 39 member 1)
- HSD3B2 (hydroxy-delta-5-steroid dehydrogenase, 3 beta- and steroid delta-isomerase 2)
- CCNJL (cyclin J like)
- RPH3AL (rabphilin 3A like (without C2 domains))
- RAB11FIP1 (RAB11 family interacting protein 1)
- MAPK12 (mitogen-activated protein kinase 12)
- ZNF668 (zinc finger protein 668)
- LYPLA2P1 (LYPLA2 pseudogene 1)
- METTL16 (methyltransferase 16, RNA N6-adenosine)
- ZNF273 (zinc finger protein 273)
- AUNIP (aurora kinase A and ninein interacting protein)
- TRAIP (TRAF interacting protein)
- USP27X (ubiquitin specific peptidase 27 X-linked)
- AKR1B1 (aldo-keto reductase family 1 member B)
- UTP6 (UTP6 small subunit processome component)
- PLEKHO2 (pleckstrin homology domain containing O2)
- MVP (major vault protein)
- MTPAP (mitochondrial poly(A) polymerase)
- TUBA3D (tubulin alpha 3d)
- DDX60 (DExD/H-box helicase 60)
- NECAB3 (N-terminal EF-hand calcium binding protein 3)
- CCDC6 (coiled-coil domain containing 6)
- ZSCAN9 (zinc finger and SCAN domain containing 9)
- ZDHHC11 (zDHHC palmitoyltransferase 11)
- CASP7 (caspase 7)
- USP6 (ubiquitin specific peptidase 6)
- MFGE8 (milk fat globule EGF and factor V/VIII domain containing)
- ELOVL4 (ELOVL fatty acid elongase 4)
- SREBF1 (sterol regulatory element binding transcription factor 1)
- TMEM156 (transmembrane protein 156)
- ARHGAP17 (Rho GTPase activating protein 17)
- MXD3 (MAX dimerization protein 3)
- PIMREG (PICALM interacting mitotic regulator)
- GABPA (GA binding protein transcription factor subunit alpha)
- PITPNM1 (phosphatidylinositol transfer protein membrane associated 1)
- KRT4 (keratin 4)
- TPST2 (tyrosylprotein sulfotransferase 2)
- DOLK (dolichol kinase)
- MTMR11 (myotubularin related protein 11)
- NDRG4 (NDRG family member 4)
- ABHD8 (abhydrolase domain containing 8)
- TM7SF3 (transmembrane 7 superfamily member 3)
- PEG3 (paternally expressed 3)
- GPR137B (G protein-coupled receptor 137B)
- ABTB2 (ankyrin repeat and BTB domain containing 2)
- KIAA0319L (KIAA0319 like)
- DLK1 (delta like non-canonical Notch ligand 1)
- DARS2 (aspartyl-tRNA synthetase 2, mitochondrial)
- MAP3K6 (mitogen-activated protein kinase kinase kinase 6)
- PLCD1 (phospholipase C delta 1)
- LOC441453
- INF2 (inverted formin 2)
- MGC12488
- PLD2 (phospholipase D2)
- ARHGAP11A (Rho GTPase activating protein 11A)
- DPH2 (diphthamide biosynthesis 2)
- LYPD1 (LY6/PLAUR domain containing 1)
- MSL1 (MSL complex subunit 1)
- BCL11B (BCL11 transcription factor B)

Set: ketorolac-7286
